Gene set: GSTA3
Species: Homo sapiens
Database: Harmonizome dataset LINCS L1000 CMAP CRISPR Knockout Consensus Signatures
Description: glutathione S-transferase alpha 3. Cytosolic and membrane-bound forms of glutathione S-transferase are encoded by two distinct supergene families. These enzymes are involved in cellular defense against toxic, carcinogenic, and pharmacologically active electrophilic compounds. At present, eight distinct classes of the soluble cytoplasmic mammalian glutathione S-transferases have been identified: alpha, kappa, mu, omega, pi, sigma, theta and zeta. This gene encodes a glutathione S-tranferase belonging to the alpha class genes that are located in a cluster mapped to chromosome 6. Genes of the alpha class are highly related and encode enzymes with glutathione peroxidase activity. However, during evolution, this alpha class gene diverged accumulating mutations in the active site that resulted in differences in substrate specificity and catalytic activity. The enzyme encoded by this gene catalyzes the double bond isomerization of precursors for progesterone and testosterone during the biosynthesis of steroid hormones. An additional transcript variant has been identified, but its full length sequence has not been determined. [provided by RefSeq, Jul 2008] (NCBI Entrez Gene Database, 2940)
Link: https://ncbi.nlm.nih.gov/gene/2940
Set type: gene perturbation
Association: gene-gene associations by differential expression of gene A following perturbation of gene B
Measurement: gene expression by L1000 assay

Increased expression (249):
IER5, SMAD3, STK10, TNFRSF10B, SERPINB2, MEF2C, VNN1, EEF1A2, DLST, MAGEA3, NEAT1, XIC, BAG3, SAMD4A, S100A7, TXNIP, FKBP11, AKAP12, GNAS, PITX3, L1CAM, NRCAM, GPM6B, VPS37B, HOXB6,
TBX2, TIMM22, RELB, PSAP, RB1, IGF2BP3, GULP1, CAMK2N1, MAGEA12, KRT7, WASHC4, SERPINA3, BLTP2, EXT1, HSPB1, RBKS, MSX1, OSR2, MUC16, SPINK2, REG3A, CDC42, TNIP1, PACSIN2, GALNT14,
LPIN1, HSPA1A, DHRS2, CLGN, CLU, PEG10, HTR2B, AHNAK, MDK, ETFB, EIF3G, EFNB2, ATP1A1, CTSA, EEF2, NOTCH2NLA, POLG2, ZBTB38, KRT6A, PFKP, ARL6IP5, HSD17B2, PIK3CD, PLK2, ABCG2,
PFKFB3, F2RL1, EEF1D, ATP2B1, NPTX2, CAPZB, MKNK2, GBP2, TRIB2, DUSP5, FAM30A, MAL, QPRT, BABAM2, ANGPT2, PLXNB2, ATP1B3, BAALC, SRSF5, SNAP25, SLC1A1, EIF3D, FBXL12, COQ8A, RCAN1,
RBM5, DNAJC7, ALDH3B2, EGR1, TFAP2C, PDLIM1, ENPEP, PDE8B, CDKN1A, PRMT1, CTH, AHSA1, CNR1, PLEKHM1, TMEM100, RHOF, AOX1, GAPDH, MVP, ARPP19, CAPNS1, TM4SF4, GRIA2, ALDOB, ZNF721,
TNFAIP2, MAVS, FASTKD5, REEP5, ITGA3, MYOZ2, HOXB7, CX3CR1, PARP12, NFKB1, PDAP1, CHGB, RHOC, SYNE3, IMPDH2, MLPH, KLF3-AS1, TRAF4, BASP1, U2AF1, ABCF1, SERPINA5, AGR2, CSRP2, EDN1,
CHMP2A, PTGER2, JUNB, GUCY1A1, IL33R, CXCL2, SQSTM1, HEXB, CCK, MAGEA4, CHST15, IQGAP2, SERHL2, CCN3, SERPINB6, HERC5, MAGEA1, F12, CDCP1, COPA, PRKCH, EDNRA, TNNC1, PROM1, FXYD5,
DNAJB1, CD34, PAX5, RIPK4, MYRF, LYST, DAZL, CDK5R1, TFPI2, ROBO1, MPPED2, AATF, YTHDF1, SI, CLMN, WSB1, RBM42, FOSL2, SOX4, LAMA3, CTBP2, ABLIM1, RAPGEF4, GTF2H2B, KLF2,
AOC1, PLCB1, DEPP1, NR2F2, SLC25A13, SOX17, SCGB2A1, RPL10, CASP7, EIF5A, NOTCH2, FAM50A, CFHR5, TWIST1, PIP5K1A, GBA1LP, MTA1, FBN2, MTCH1, FGF9, MEG3, NOP56, LUC7L3, SLC2A5, MGLL,
PLP1, JOSD1, KLHL41, ANXA6, BST2, DDX24, EMP3, RAP1GAP2, ISG20, HSPA6, USP11, DNAJC1, S100A9, PSMD3, ATF4, CDCA4, RND3, SLC47A1, DDX17, EMX2, SLC26A3, HSPH1, CLDN10, PHLDA2

Decreased expression (248):
LYZ, LSM5, RPS4Y1, CHI3L1, RGCC, POSTN, CPA3, JCHAIN, TMT1A, CEBPA, EIF1AY, KDM5D, SELENBP1, TLCD3A, NFATC3, DPYSL3, RNASE6, CLC, RAPSN, FASN, CYP4B1, CXCL9, GPX2, TYROBP, ALDH5A1,
PTGS2, FCER1G, CD2, NPM3, TPSAB1, SERPINF1, TXNDC9, A2M, TGFBI, MSMB, PRDX2, ID4, NINJ2, DHCR24, CEACAM5, AGT, CYP2B6, ELN, ASF1A, DCK, RAPGEF5, FCER1A, CHP1, GAL, GREM1,
PPP1R3C, CFD, MS4A3, PRKAR2B, NIPSNAP2, SMYD2, LAMP3, AZGP1, CLEC7A, SIRT3, LBH, LPAR1, COL3A1, CEP15, TIMP3, FRZB, SRGN, ALDH2, H2AZ2, CXCR4, TNS1, FBLN1, TSPYL5, SUCLG2, CALML3,
HMGB3, FABP4, CDH1, CD1A, ITM2A, AQP1, DERA, FCGBP, CACNA2D2, CEMIP, MNDA, ASPN, HNMT, RBM47, CADM1, IGFBP5, LEF1, INHBA, CPE, AQP3, FYB1, NTS, STK38L, CALR, ALOX5,
THYN1, FUT8, TNFAIP8, COL6A3, HSD17B6, MARCKSL1, RAB32, SKP2, MAF, FADS1, DCXR, IDH2, TCN1, MAD2L1, ARL5A, OTULINL, STEAP3, THBD, EPHX1, TRIM22, PCP4, MPZL2, RTN1, BEX1, MYCL,
SMCO4, KRCC1, HSD17B11, MYB, ST6GAL1, MTARC1, MXRA5, ANPEP, CXCL14, AKR1C2, NEDD9, IL7R, IMPA2, PCNA, LUM, AUTS2, SCD, ALOX5AP, CCNC, CLEC4A, MSMO1, EXPH5, LCP1, THAP12, BGN,
MNAT1, NME4, SNX7, MPO, CBX3, MAOA, TFF3, GSPT2, TBL1XR1, CDKN2C, CA2, LYPLA1, MDFIC, TNFAIP6, SEPTIN10, NOX1, FCGR2B, ARMC1, GCLC, KCTD9, CFTR, PTPRN2, DHCR7, ELANE, PIGB,
RNASE1, CXCL10, DENND1B, IFITM1, SEPTIN7, CFI, PHACTR2, ARHGDIB, MGP, CFB, AKR1C1, KRT1, EFEMP1, CLEC5A, GLUL, AVL9, TFCP2L1, SFTPB, GGH, CCDC91, COXFA4, TAL1, RFC5, LMO3, TMSB15A,
DIPK1A, APOBEC3G, HEPH, ABCD3, TMPO, XK, PSMA2, SFTPA2, ANOS1, ACAD8, RNF128, GSTT1, ADCY1, KRT15, CSTA, KRT23, VWA5A, SPARC, COL1A2, SOX9, GPC1, CD3D, BCL11A, FCGR2A, SUB1,
APIP, ABCC4, ANP32E, SERPINB5, BCL2, RMI1, RAD51AP1, LPXN, CXCL11, RBBP8, AHCYL2, PDCD10, MPP1, ADI1, CCDC92, STAU2, SULF1, BEX3, KCTD14, LANCL1, MSH2, KLRB1, HMGN3
